Gene set: U87-Mg V0 Mapped Murine GSE60530 2
Species: Mus musculus
Database: Enrichr library RNAseq Automatic GEO Signatures Human
Study: GSE60530
Set type: genes differentially expressed between conditions of a GEO RNA-seq study

Up-regulated or higher (250):
ABCA10, Abca6, Abca7, Abca8b, Abcb4, AC111200.7, Ace, ACTG1P17, Adam22, Adamts10, Adamts2, Adamts7, Adamts9, Aebp1, Ago1, Akap5, AL365273.1, Aldh1a1, Angptl1, Antxr1, Apoe, Arrdc4, Aspn, Atf3, Atp1b2,
Bhlhe22, C11ORF96, C1qtnf3, C1qtnf6, C1qtnf7, C4a, C8ORF34, C8ORF4, Cacna1g, Cadm3, Calcrl, Ccdc85a, Ccn1, Ccn2, Ccn4, Ccn5, Cd101, Cd248, Cd34, Cd4, Chn1, Cilp, Cmklr2, Col16a1, Col3a1,
Col6a5, Col6a6, Col8a1, Cpxm1, Cpxm2, Cpz, Csmd3, Cxcl9, Cygb, Ahrr, Cyp2e1, Daam2, Dcaf5, Dcn, Deptor, Dio2, Dmd, DNAJA1P3, DNAJA1P5, Dnajb4, Dpt, Drp2, Dsel, Ecm2, Egr1,
Egr2, Egr3, Egr4, Eln, Entpd2, Epha3, Epha7, Ephb3, Ephb4, Epyc, Exoc6b, FAM133A, Fat4, Fbln1, Fbln5, Fgfr2, Fgl2, Fmo3, Fndc1, Fndc5, Fos, Fosb, Frzb, Fst, Fzd4,
Gem, Glra4, Glt8d2, Gria1, Gria3, Grik2, Grip2, Gsdma, Gucy1a1, Hgfac, Hipk3, Hnmt, Hr, Hsd11b2, Hspa1l, Htr2a, Ibsp, Igf1, Il33, Inhbe, Inpp4b, Insrr, Irag1, Itga11, Itsn1,
Kdm6b, Kera, KIAA1683, Klf2, Klf6, Klhl41, Lama2, Lamp5, Ldb2, Ldb3, Lmod1, Lpar2, Lum, Luzp2, Lyve1, MAP1LC3C, Medag, Meox2, Mmp10, Mmp12, Mstn, Mxra8, Myt1, Nap1l3, Ndst4,
Nexn, Nfia, Nfkb1, Npy1r, Nr4a1, Nr4a2, Nr4a3, Nrip2, Ntn4, Ntrk1, Ntrk2, Ntrk3, Ogn, Olfm2, Olfml1, Omd, Padi2, Pbx1, Pcdh10, Pde10a, Pde4d, Pde5a, Pdgfc, Pdlim3, Pi16,
Plat, Pln, Plp1, Plpp1, Plppr5, Plxdc1, Plxdc2, Podn, Ppfibp2, Prelp, Pten, Ptpn13, Ptprd, Ptprz1, Rai2, Ralgps2, Rassf2, Rcor2, Rgl1, Rgs12, Rgs5, Rhob, Zfp36, Rnf150, RP11-334L9.1,
RP11-39C10.1, RP11-512M8.5, RP11-814E24.1, Rps6ka2, Runx1t1, Scara5, SCD5, Scn7a, Sdc3, Selenop, Serping1, SERPINH1P1, Serpini2, Sfrp2, Sfrp4, Sgk1, Shank3, SHC1P1, Slc1a7, Slc8a1, Smoc2, Sparcl1, Spon1, Sspn, Stim1,
Sulf1, Sult1b1, Svep1, Sync, Syne1, Synpo2, Syt7, Tagln, Tead1, Tgfb2, Thbs4, Tll1, Tmem64, Tnmd, Tox3, Tppp3, Tram2, Usp9y, Vash1, Vcam1, Wnt2, Xpnpep2, Zeb1, Zfp36l1, Zmat1

Down-regulated or lower (250):
Actl6a, Ahcyl1, Aifm2, Ak2, Akap1, Akr1b1, Aldoa, Alg3, Anapc13, Anp32a, Ap1s1, Ap2s1, Atp1a1, Atp5mc1, Atp5mc2, Atp5pb, Atp6v1e1, Atp6v1f, Aurkb, Bcap31, Bcas2, Bloc1s1, BOLA2B, Bora, C12ORF10,
C19ORF48, C1qbp, C1qtnf1, Capg, Capza1, Cct7, Cd68, Cdc45, Cdca2, Cdk2, Cdk4, Ciao2a, Cks1b, Clcc1, Cln3, Cmss1, Cndp2, Commd4, Cops3, Cox4i1, Cox6b1, Csde1, Csf1, Cyb5r1, Cyrib,
Dars1, Dclre1b, Dctpp1, Ddx39a, Dguok, Dhcr24, Dap3, Dnpep, Dram2, Ect2, Eef1b2, Eef1d, Eftud2, Eif2a, Eif4a1, EIF5AL1, Emp2, Eno1, Etfb, Exosc5, Fam89a, Fau, Fbl, Fen1, Fis1,
Fkbp4, Gapdh, Gemin4, Ghitm, Gins2, Gmps, Gnai3, Got2, Hadha, Haus6, Hdhd5, Hint1, Hmga2, Hnrnpa1, Hspe1, Icosl, Ilf2, Kars1, Keap1, Kif22, Kif2c, Kifc3, Kynu, Lrrc75a, Mcm7,
Mki67, Mlph, Mpdu1, Mrpl14, Mrpl27, Mrpl45, Mrps35, Mrto4, MT1L, MT2A, Mthfd1l, Mzt1, Naca, Napa, Nars1, Ncaph, Ndufa13, Ndufa7, Ndufb9, Nme1, Nob1, Nop16, Npm1, Nras, Nup93,
Osmr, Pa2g4, Pes1, Plk1, Poldip2, Rpa2, Ppih, Prdx1, Prmt1, Prpf19, Prps2, Prr13, Psat1, Psma5, Psmb1, Psmb3, Psmb8, Psmc4, Psmd8, Ptma, Rack1, Rcl1, Rfc4, Rfwd3, Rhoc,
RP11-169K16.8, Rpl10, Rpl10a, Rpl12, Rpl13a, Rpl14, Rpl17, Rpl18, Rpl18a, Rpl19, Rpl22l1, Rpl23, Rpl23a, RPL23AP42, Rpl26, Rpl27, Rpl28, Rpl29, Rpl30, Rpl32, Rpl35, Rpl35a, Rpl36, Rpl36a, Rpl37,
Rpl37a, Rpl38, Rpl39, Rpl4, Rpl41, Rpl5, Rpl7, Rpl7a, Rpl9, Rplp0, Rps10, Rps11, Rps14, Rps16, Rps17, Rps18, Rps19, Rps2, Rps21, Rps23, Rps24, Rps28, RPS2P5, Rps3, Rps5,
Rps6, Rps8, Rps9, Rsl1d1, Ruvbl1, Sars1, Sec11c, Shmt1, Shmt2, Slc16a1, Slc1a3, Slc25a5, Smyd5, Snd1, Snrpd2, Snrpe, Snrpg, Spg21, Ssrp1, Stip1, Tarbp2, Tbca, Tcof1, Tdrkh, Tfam,
Timcc, Timm10, Timm17b, Tmem167b, Tmem208, Tmem97, Tnnt1, Tomm6, Tpi1, Trap1, Trim28, Tsr1, Ttf2, Tufm, Ube2m, Uba52, Ubl5, Umps, Utp4, Uxt, Wdr3, Wdr77, Xpo7, Zc3hc1, Zwint
